Organism: Homo sapiens
Source: Enrichr library LINCS L1000 Chem Pert
Set type: genes differentially expressed after treatment with a drug or compound
Resource: https://clue.io/

Up-regulated or higher (63):
IL17RC RARB EPS15 KNG1 BCL6 CAMSAP1 TRIM13 PNLIPRP2 ITGB3 GUCY1B1 ZNF83 MARS1 ATG9A DYRK1B FUT9 PTPRJ EHD2 BUB1 ARFIP1 FAM234B LRRC15 AP1M2 APBA1 NPBWR2 PMP22
CTRB2 VIPAS39 CENPN LOC644450 TBC1D1 RASGRF1 NPAS1 NR2F6 PPP2R5A IDH3B ZNF862 INF2 AKAP13 AP3D1 CASP6 ZNF821 FZD1 IFNA2 ATP6V0E1 GLP2R DDX27 NUDT21 BBX KCNH6 BRD3OS
CIB2 APBB2 LAP3 CPA2 SMYD3 ARID5B ST3GAL6 PMPCA CCHCR1 ETS2 EPS8 MOG ADRA1A

Down-regulated or lower (56):
CASKIN2 DOCK6 RNASEH2A MLLT11 GDI2 AP3S2 SH3BP5 PGM1 IPO9 PAFAH1B3 BNC2 TRIB1 ANKRD12 BMP6 ELAVL1 ATP1A1 CHN2 CALM1 GAR1 PRKAR1A SERPINA6 POLD4 KIAA0319L ITGB2 CELF2
CDKN2D XBP1 MTHFD2 ALOX5AP CLN3 ERAP1 MAN2B1 ARL4C AQP1 UGCG CD7 CRTAP PRDX6 KDELR2 ECPAS ELAC2 ABHD5 DDR1 KEAP1 CD81 TRMT5 EP300 CRY2 OXA1L C6orf62
XPNPEP1 DDR2 HDGFL3 JMJD7 MIF VEGFA

Gene set: CPC005 A549 6H-fluorometholone-10.0
